PRKCD knockdown 96h MCF7
Homo sapiens, Enrichr library L1000 Kinase and GPCR Perturbations

Set type: genes differentially expressed after knockdown, knockout, mutation or overexpression of the named gene
Resource: https://clue.io/

Up-regulated or higher (300):
SEMA7A, P2RX6, PDE7B, POM121L2, SYNJ1, HIGD1B, EDA, ZNF407, NPHS1, PLEKHH3, SLC6A6, LRP5L, MIA2, HAUS4, RXFP3, ABRAXAS2, SCARB1, LOC100130741, PVT1, OPRD1, SLIT3, BIRC7, OPA3, BLK, LILRP2,
ESRRG, DVL2, HES2, TCL6, PTPRB, HCRT, JPH3, RCVRN, DDR1-DT, FBXW10B, RNF6, SMR3B, H2BC13, ADCY9, COQ8B, PRDM9, ESPN, VHL, SLC6A2, HIF3A, LOC646934, SPHK2, GRIP1, RPL3, GFOD3P,
C14ORF56, OPRM1, NECTIN1, RAB14, PABPC1, HEXA-AS1, DGKQ, RAPSN, GCM2, TRPC5, YTHDC1, SLC35A2, ARHGEF17, AKR1C1, VPS11, HOXC13, RAG2, PDXDC1, SIM1, SLC2A11, ZNF80, ATP1B4, EMX1, ABCD1, NR2E3,
CCDC70, EVX1, IL4, ACHE, MAPK4, SKIC2, TEX28, NCOR2, DUX1, H2AC15, TAPT1, ZNF79, COPB2, SHH, TULP1, ENC1, AP5Z1, SEMA3F, SMAD9, TNP2, PCDHGA11, OR10H2, PBOV1, DRD3, NR5A1,
RPS6, SARDH, PCDHGA8, LPAL2, TTTY2, SMAD6, OR2J2, PKM, KRTAP1-3, NRIP2, TPT1, DUSP21, IL2, ZSCAN12, TSKS, MOS, LY6G6E, SLC36A1, KIR2DL1, ACOX3, TTC22, CA5BP1, TGFBRAP1, TEF, VENTXP1,
SCIN, PDGFB, KEAP1, H2BC3, TBC1D29P, NTN3, IGH, PIN1P1, KIF17, HMHB1, NOX3, OSBPL7, OR7A10, TLX2, PRO2964, EPN3, FAM182B, AQP6, HR44, TPM4, SCN2B, TREH, PCDHA5, MYF5, CLEC16A,
ZNF14, RARB, NPY4R, NR2F6, SCN11A, AAGAB, CCDC82, ORC5, CD244, CIDEB, PPP4R2, GUCY2D, IMPG1, HSD17B14, TEX41, DHX29, EEF2, PYGO1, MYLK, ATP2B3, NPY6RP, CRTC1, CNNM2, NAA60, H4C7,
RS1, EFNA2, PPARA, SP3P, HS6ST1, CLCN6, XIST, ADRA1A, ZNF613, LUZP1, FAM224A, KNL1, FRAS1, GNAT1, KIR2DL3, INTS3, KCNK13, BAG5, ASIC3, ELOA2, MYCNOS, VPS53, ADAM3A, MAGEB2, GP5,
KRT85, HLA-F-AS1, PIWIL2, GABRQ, ADCY10, FSTL4, SRRM1, FAM106A, PEX16, LOC51145, SPTBN5, AVP, LOC100507284, LOC57399, RAB40A, TBX1, DLX4, GOSR2, VDAC1, ADGRF1, FRS3, CABP2, SNTB2, LOC1720, ALX3,
OR3A1, ZZEF1, ZNF335, CYP2U1, CACNA1G, EPCIP, NUDT7, INSL5, INSL6, SNTG2, RBM7, PIK3R4, CACNA1B, MCF2, SRC, GNA14, FLJ13224, ANKRD36BP2, CROCCP3, CHRND, SBNO1, RPL13A, SPTLC3, OR10C1, ASMTL-AS1,
H3C1, NOVA2, CTAGE11P, GARNL3, CCDC22, CASC3, POU6F2, RPS16, LOC100287483, CDKL5, GPR4, TAS2R9, S1PR5, IRGC, DELEC1, BTBD7, RPL7, HS3ST3B1, ATXN7L1, ZNF672, SLC22A11, ADRA1B, FLJ11292, PDC, GLP2R,
NEU2, RAD21L1, ZNF324B, MUSK, KLHDC3, SEC14L3, SMG7-AS1, JPH2, KIR3DL1, LIG4, HOXB8, SLC6A13, FKBP14, RBMXL2, ROBO4, POFUT2, ARHGEF15, RABEP2, GPX5, SLC49A3, JMJD6, KCNV2, LINC00588, OR7E87P, ZNF629

Down-regulated or lower (300):
URB1, LRRC75B, RAD51B, TRPA1, TOP3A, SMO, CCNI, UCP1, PKD1L1-AS1, CACNA1S, NSUN7, RNF220, PREX2, TAF5L, ADAM19, MYO15A, TCF3, AVIL, SNX29P2, TUBB7P, ATF7, SGCB, ZNF385D, SCAMP5, ANKS1A,
SRPK1, RFX3, SNAPC3, DKFZP434C153, YWHAH-AS1, ITGB5, PRPH2, CDH9, VAMP7, MTNR1A, LINC00837, IGHG1, IL12A, MEPE, KCNC4, KRT84, HDAC5, CSNK1G1, PHLDA2, OR10J1, OSGEP, GPATCH2L, PAX3, SRD5A3, CSN1S1,
CCDC57, C16orf95, RBM19, EIF2AK2, RPS6KA6, CCDC88C, CD5L, RPS3A, ADRB3, GART, TAF2, SEZ6L, UPK1A, KIF21B, ARMCX4, MMP16, LOC441601, CHAT, MRPS18C, EEF1E1, KRT38, OR7A17, KMT2D, RPL10A, SPAM1,
OSGEPL1, CNTNAP3B, USP49, HDGF, ADAM18, NKAIN1, SP140, C2CD5, H6PD, RNF17, OCM2, APAF1, SLC30A3, RCAN3, MATN1, TIA1, GNAS, PPP1R3A, TULP3, DNAH2, ZFP37, PLK3, MAST2, KRT76, THNSL1,
MAGEC2, DUSP12, BDKRB1, RPS14, RUNDC3A, PSMD7, LOC100130331, NAP1L2, CCN6, CNDP2, PHF8, NEUROD6, LMAN1L, ENDOU, KLHL23, ZNF215, S100A13, ADAM5, SEC14L5, RPLP1, NPY2R, DNAJC13, PPIEL, ACAP2, ASH1L,
PDPR, POLR1F, RGS17, KLHL22, SCN4A, NDUFAF5, ZNF234, TAS2R16, SNRPF, ZNF484, XCR1, SPON2, SMIM2, SOCS7, NF1, SEMA4F, PRKG1, MAN1A2, ZNF236, C13ORF41, PATJ, LOC100129250, RPL12, SLC23A2, MT4,
MLNR, SNX29, GPR50, PDCD5, ULK4, CCR6, RBMY2FP, CHRNA5, RLBP1, TPT1P8, WDR76, ZIC3, KCNQ3, GNPDA1, ARR3, KCND2, KCNIP2, KIF24, HCFC1, EREG, ANKEF1, CLASP2, CNTN5, ALOXE3, TFAP4,
C8orf44, NUP88, WDR59, ACRV1, ZFP2, DHDDS, MECR, BRAF, LZTR1, CACNA1E, HTATSF1, PDIA2, ZNF154, YARS2, RPL29, EXOSC2, SLC9A7, TERF2IP, PLAA, DAXX, DUS4L, ACAP1, ZNF281, OCRL, ANKRD40CL,
ART1, ANAPC1, CRHR1, GNG4, BTRC, PLA2G12A, FGF23, NHLH1, SIGLEC7, F2RL3, CNKSR2, CDV3, MBD3, UBE2D1, JPT2, PDAP1, PHYHIP, RPP25, CIDEA, RPS7, PAPPA2, MTMR8, QTMAN, PHTF2, TMEM156,
KCTD20, CEP97, POLR2I, NPAP1, MBD2, FTSJ1, CCN4, SRCAP, CBL, SIRPB1, BTBD8, WDR77, PRAMEF12, KCNK7, AP4S1, FBXO22, ZNF219, SLC25A30, PRO2012, CYP2F1, OR1G1, ADGRE3, HMGB1, POLR2J4, PI4KA,
S100A5, TEX13A, TTC4, EHMT1, DMC1, INPP5B, MSR1, CMKLR1, FAM30A, NAV3, IRS4, LYZL6, GVINP1, OR2S2, ODAD2, LOC730227, RPL24, DIAPH3, PDCD1LG2, ADCY2, POLR3F, ZNF770, PPIF, FGF5, KYAT1,
ZNF223, OR1F2P, SLC19A4P, GLMN, PRKCA, DEDD, CEP41, UBXN6, MAFF, KRT9, IQSEC2, NDUFS1, MRPL19, CDH20, DTX4, TACR3, KCNMB2, NABP1, PPEF2, HOXD13, EXOC6B, RIC3, CST8, APBB2, TEDAR
